# PHA-00745360-3824

Organism: Homo sapiens
Source: Harmonizome dataset CMAP Signatures of Differentially Expressed Genes for Small Molecules
Set type: small molecule perturbation
Association: gene-small molecule associations by differential expression of gene following small molecule perturbation
Measurement: gene expression by microarray

Increased expression (100):
ABCC9 ACAN ALDOB ARTN ARVCF ATN1 ATP10A ATP6V0A1 BCAT2 BMP8B BST1 BTN3A2 C8orf44 CADM4 CD300C CDKN1C CEACAM5 CHI3L2 CLCA3P CNKSR2 COL7A1 CORO7 CPB2 CRLF1 CROCCP3
CRYGC CYP2D6 CYP4F2 DEPP1 DHX34 DLG4 DNAJA4 EFR3B FAM76A FHL3 FOLR2 FOXD2 FOXG1 FUT6 GABRD GCNT3 GFER GPLD1 H2AC4 HDAC6 HFE HHLA1 HTR1B HTR1E HUWE1
ICA1 KANK3 KANSL1L KITLG LRRC17 MADCAM1 MFAP2 MST1 MUC3B MYBPC3 MYO15B MYO1F MYT1 NCAPH2 NEURL1 NPY2R PDE5A PDLIM4 PDLIM5 PGGHG PGM5 PHLPP2 PLG PML POU2F2
PROX1 PSTPIP1 RALGPS1 RGS6 RHCE RUNX1 RYR2 SCAPER SEMA3E SH3GL3 SIRPA SLA SMAD1 SMG7 SMPDL3B SNCG STK4 TBC1D2 TFAP2B TFPI TMEM144 TMPRSS3 TNFSF10 TSPAN32 WNT3

Decreased expression (99):
- PPP1R14D (protein phosphatase 1 regulatory inhibitor subunit 14D)
- IFNA14 (interferon alpha 14)
- ITIH2 (inter-alpha-trypsin inhibitor heavy chain 2)
- ACSS3 (acyl-CoA synthetase short chain family member 3)
- GMPR (guanosine monophosphate reductase)
- GAL3ST4 (galactose-3-O-sulfotransferase 4)
- INF2 (inverted formin 2)
- GPR21 (G protein-coupled receptor 21)
- GK3 (glycerol kinase 3)
- SEMA7A (semaphorin 7A (JohnMiltonHagen blood group))
- S1PR1 (sphingosine-1-phosphate receptor 1)
- CRY2 (cryptochrome circadian regulator 2)
- LRP2 (LDL receptor related protein 2)
- SCUBE3 (signal peptide, CUB domain and EGF like domain containing 3)
- PIGQ (phosphatidylinositol glycan anchor biosynthesis class Q)
- NEUROD1 (neuronal differentiation 1)
- PAK3 (p21 (RAC1) activated kinase 3)
- TH (tyrosine hydroxylase)
- FBXW7 (F-box and WD repeat domain containing 7)
- FSHB (follicle stimulating hormone subunit beta)
- ACADS (acyl-CoA dehydrogenase short chain)
- MON1B (MON1 vesicular trafficking associated B)
- BBC3 (BCL2 binding component 3)
- IL7 (interleukin 7)
- PAQR5 (progestin and adipoQ receptor family member 5)
- CPZ (carboxypeptidase Z)
- CD82 (CD82 molecule)
- PAK1 (p21 (RAC1) activated kinase 1)
- MMP3 (matrix metallopeptidase 3)
- TMEM74B (transmembrane protein 74B)
- CLEC4E (C-type lectin domain family 4 member E)
- ZNF749 (zinc finger protein 749)
- KLHL25 (kelch like family member 25)
- LOC390998
- THRB (thyroid hormone receptor beta)
- KRT86 (keratin 86)
- MAP3K7CL (MAP3K7 C-terminal like)
- NT5M (5',3'-nucleotidase, mitochondrial)
- PFKFB4 (6-phosphofructo-2-kinase/fructose-2,6-biphosphatase 4)
- DNASE1L3 (deoxyribonuclease 1L3)
- PDPR (pyruvate dehydrogenase phosphatase regulatory subunit)
- TRAC (T cell receptor alpha constant)
- KRT33A (keratin 33A)
- EGFL7 (EGF like domain multiple 7)
- PRR14L (proline rich 14 like)
- CDH10 (cadherin 10)
- KLHL36 (kelch like family member 36)
- OLFML2A (olfactomedin like 2A)
- BCL2L10 (BCL2 like 10)
- DOC2A (double C2 domain alpha)
- NIPSNAP3B (nipsnap homolog 3B)
- PRAF2 (PRA1 domain family member 2)
- TIGD6 (tigger transposable element derived 6)
- ST7L (suppression of tumorigenicity 7 like)
- COL21A1 (collagen type XXI alpha 1 chain)
- ARSB (arylsulfatase B)
- BCL11B (BCL11 transcription factor B)
- LGALS4 (galectin 4)
- MMP10 (matrix metallopeptidase 10)
- ZNF446 (zinc finger protein 446)
- MMP13 (matrix metallopeptidase 13)
- ALPK3 (alpha kinase 3)
- NOCT (nocturnin)
- TSC22D4 (TSC22 domain family member 4)
- LRRK1 (leucine rich repeat kinase 1)
- LRRC2 (leucine rich repeat containing 2)
- ZXDB (zinc finger X-linked duplicated B)
- IFNA17 (interferon alpha 17)
- DDN (dendrin)
- MAP3K1 (mitogen-activated protein kinase kinase kinase 1)
- RAB40AL (RAB40A like)
- PRAMEF11 (PRAME family member 11)
- PIP (prolactin induced protein)
- GNA14 (G protein subunit alpha 14)
- SENP7 (SUMO specific peptidase 7)
- IL1RAPL2 (interleukin 1 receptor accessory protein like 2)
- RAB36 (RAB36, member RAS oncogene family)
- ZNF155 (zinc finger protein 155)
- ERCC4 (ERCC excision repair 4, endonuclease catalytic subunit)
- GREB1L (GREB1 like retinoic acid receptor coactivator)
- NTNG1 (netrin G1)
- IL12A (interleukin 12A)
- HSPA1L (heat shock protein family A (Hsp70) member 1 like)
- ZNF219 (zinc finger protein 219)
- PIGZ (phosphatidylinositol glycan anchor biosynthesis class Z (Gwada blood group))
- CMKLR2 (chemerin chemokine-like receptor 2)
- ATP1A3 (ATPase Na+/K+ transporting subunit alpha 3)
- COPZ2 (coat protein complex I subunit zeta 2)
- KLF13 (KLF transcription factor 13)
- EFNA3 (ephrin A3)
- OLFML2B (olfactomedin like 2B)
- GLB1L (galactosidase beta 1 like)
- DLK2 (delta like non-canonical Notch ligand 2)
- GNG7 (G protein subunit gamma 7)
- SLCO5A1 (solute carrier organic anion transporter family member 5A1)
- KCNJ2 (potassium inwardly rectifying channel subfamily J member 2)
- GSTT2 (glutathione S-transferase theta 2 (gene/pseudogene))
- CYP2J2 (cytochrome P450 family 2 subfamily J member 2)
- LYL1 (LYL1 basic helix-loop-helix family member)
